Screen: Cell-essential genes in NCI-H1703
Species: Homo sapiens
Database: BioGRID ORCS
Description: To identify gene hits at an FDR < 0.05, ORCS estimated FDRs for the CERES Avana dataset using customized gold-standard positive and negative sets of genes. The custom positive set included genes essential in at least 90% of cell lines in both the CERES Avana dataset (PMID:29083409) and the 10 lines included in Bertomeu et al. (PMID:29038160). The custom negative set included genes essential in zero cell lines from one of the two datasets and in <=10% of the other dataset.
Cells: NCI-H1703 (Non-Small Cell Lung Cancer Cell Line)
Setup: Timecourse, 21 Days
Phenotype: cell proliferation
Library: Avana (CRISPRn, knockout, Cas9)
Format: Pool, negative selection
Genes scored: 17670
Analysis: CERES
Hit criterion: Score.2 (FDR) < 0.05
Study: Meyers RM (2017), PMID 29083409

Hits (2211):
WEE1 POLR2L RAN PSMA1 SS18L2 CDC123 EEF2 YRDC LSM2 UTP4 DBR1 CHAF1B POLR3A TBC1D3C AIRIM SARS1 TXNL4A BUB3 RRM1 ESPL1 PSMD14 SMU1 ATP6V0C EIF2S1 PSMB3
PSMA6 ATP6V1B2 COPB1 CCT3 CDC45 PRPF19 MARS2 FARSB RPL12 PSMD7 PCNA YARS1 POLR2I VCP RBM25 TRMT112 CDC16 RUVBL1 MAK16 SNRNP200 MED8 POLE2 EIF3A PSMA3 SF1
NIP7 DONSON PPWD1 SNRPD1 INTS9 KPNB1 CDK7 PCBP2 SF3A1 ANKLE2 CDCA8 RPL4 LUC7L3 MYC AARS1 RPS20 RPL9 BUD31 MRPL21 SNRPB DNAJC17 ATP6V1F HAUS1 GINS2 SPC24
POLR3H CDC27 CTCF DPAGT1 VPS25 MMS22L POLR1C CDK1 RAE1 XRCC6 NDC80 GINS1 RPL8 ETF1 DDX49 RPL23 RPL37 RRM2 SEC13 PSMD13 PSMB4 NEDD1 SF3B5 DYNLRB1 NCBP2
RNPC3 TOP2A KIF11 RACGAP1 SNRPD2 RFC2 PFDN2 RPS6 XAB2 UTP15 MED30 ALDOA HNRNPK COPA ISCU ADSL PCBP1 NCAPG PUF60 LRR1 DDB1 POLR2B ZBTB11 TUBGCP2 PSMB5
RPL18 MCM5 CDC23 WDR43 CHERP SMC2 CLTC RPS29 SNRNP25 HSPA9 RNGTT YARS2 POLR3K TIMM10 WDR18 MTBP ORC6 TRIAP1 NELFB DAD1 CENATAC PSMA2 POP5 RPL7 RPS11
SNRPE SNRPF RPS15A PHF5A NUDT21 PRPF8 SNW1 WDR82 TRAPPC1 FAU KIF18A RPLP2 PMPCA COPS6 RACK1 CPSF4 ATP2A2 SNAPC1 SUPT6H CFAP298 LTO1 PRPF38A TXN MIS18A PSMA7
DHX37 PSMD4 SNAPC3 PPP2R1A UBL5 DHX8 XPO1 PHB1 MRPL43 KARS1 GUK1 POLR2E SOD1 AFG2B THAP1 SDE2 SUPT5H U2AF2 POLR2A NUP43 ERH PSMD6 HAUS5 TBCB CIAO3
PLK1 FBL RCC1 ROMO1 EIF2B3 RPL27 PSMA4 PWP2 CCT4 TIMELESS EIF3M LONP1 LYRM4 INTS3 SNAPC5 IARS1 SNRPA1 ALG11 EIF1AD ATP1A1 TAF1C DCTN5 SF3B3 RAD21 SF3A2
POLR2J CDC20 DDX54 DDX56 CPSF1 CLNS1A TUBB RSL1D1 RUVBL2 ANAPC11 TANGO6 ARL2 MTOR RPAP1 SBDS PSMG4 NACA BUB1B RPS19 MTREX ATP6V1A EXOSC6 OSGEP SRSF7 EIF3CL
SRSF11 RABGGTB RPL10A COPS5 LSM8 RFC3 RPL5 BIRC5 RSL24D1 TRNT1 CRNKL1 DYNC1H1 CDC7 GGPS1 EXOSC8 PSMA5 MVK FCF1 MRPL10 SRSF2 ACTR1A NEDD8 ZPR1 ACTL6A CHEK1
PRPF31 CARS1 CNOT3 URB1 SAE1 PAFAH1B1 CHMP6 H3C15 MED11 SYS1 CTR9 TSR1 RPS16 WDR5 PSMD3 ALG1 GTPBP4 ELL RPS13 COPG1 ATP6V0B CDK9 SASS6 NAE1 MTPAP
ZMAT2 ARMC7 RPLP0 RPL24 NFS1 ELP3 RPS27A MRPL33 ECD RBM14 NAA15 U2AF1 GSPT1 POLE YJU2 WARS1 KIF23 PDRG1 TARS2 NUP93 RBBP5 TAMM41 MAD2L2 POLR3B PDCD11
COPB2 DHX15 DTYMK MNAT1 SMG1 NCBP1 MCM2 DTL CDT1 RPS9 CSTF1 PAM16 GPN1 MRPS11 PRC1 RBM22 TBC1D3H PAXBP1 INTS11 NUP85 QARS1 CENPK UBTF PRPF38B POLD3
AURKA RABGGTA EIF3G SRSF3 PPP1R15B HNRNPC PSMC5 CCT2 PABPN1 GTF2E2 TRAPPC3 PTCD3 CDC5L LSM3 RPL14 ALG2 HDAC3 PDCD2 SMARCB1 SPC25 DYNC1I2 HAUS6 TONSL POLR1B TUBGCP5
TPR POLR2D SAP30BP PSMC3 GEMIN5 ECT2 NUP133 CIAO1 EIF2B2 SF3B4 SMC3 DDX10 MASTL NAT10 RNMT CENPN DDX55 NOL10 SRP54 ZMAT5 IMP4 SLU7 RPL7A ELP1 AURKB
DCTN6 FERMT2 GARS1 DNAJC11 POLR3F EXOSC10 SEPHS2 PRMT1 RPS24 CHAF1A LSM7 ATP6V1G1 PTPN23 POLR2C CAPZB RPA1 METTL16 MOCS3 CHMP5 DNM2 BUD23 GTF2A2 MRPS23 IMP3 ARCN1
ACTR6 SSRP1 MED26 CHMP2A CNOT1 RPS3 IPO7 SLC7A6OS VMA22 NARS1 ANAPC2 WDR74 ELP5 WDR75 PRIM1 PPP1R8 POLR1A NUF2 PPP4C CDIPT TLN1 PELP1 PRELID1 FOXD4 RAD9A
DNM1L SSU72 MMS19 EIF4A1 CENPW UFD1 NCAPD3 NOP56 ATP5ME CWC22 PPP1R12A SPOUT1 ANAPC4 SFPQ THOC7 CCND2 MRPL39 COA7 RPL19 SF3B1 RPL11 LETM1 MCM7 CRCP TOE1
TARS1 HSD17B12 ILF2 ATP6V1E1 MRPL12 GTF3A EIF3E ZNHIT2 TAF5 PFDN6 CSNK2B NAA50 DCLRE1B WDR7 PPP1R2 RPL27A NOL6 SNRNP35 DHDDS TUBG1 RPP21 PNPT1 TUT1 ARIH1 SNRPG
MDN1 CDC6 SUPT16H TBCD TOMM40 NIFK PKMYT1 NOL9 NMT1 MRPS21 ILF3 DHPS TTI2 GTF2E1 EIF2B1 ELP6 NOP58 SRBD1 XRN2 KIF18B PSMB2 CSTF3 WDHD1 GPN2 SNAPC2
BMS1 ACTB ESF1 RPL37A EARS2 TAF6 HSPE1 EIF3D MRPL4 PI4KA UTP20 PRMT5 UBE2M MRPL18 TRRAP EIF5 SBNO1 RRP12 POLD1 MIS18BP1 MRPL57 HARS2 RPA2 MTG2 NVL
SYMPK MRPL49 COPS4 MRPL38 DDX42 CHORDC1 GPN3 POLR2G SUPV3L1 ILK DENR TNPO3 CDC37 PRELID3B CIAO2B DMAP1 DDX41 SMC4 LARS2 MVD IARS2 DHX33 MARS1 WDR12 GTF2H4
FNTB PRPF6 CCNH PMF1 CHMP7 TXNRD1 VPS37A WDR3 WDR77 SENP6 ANAPC1 TOMM22 UPF1 COPS8 TFRC SF3B2 PGS1 CDCA5 SRP14 SEH1L GTF2B RPAIN POLR2K MRPS6 ERCC2
TOP3A BRF2 TMEM258 GRPEL1 YKT6 TCP1 SACM1L AFG3L2 TTC27 PMPCB TARDBP MRPL53 NDUFS5 SLC39A7 POLA2 CSE1L FARS2 RPE TAF10 CLP1 NOP16 SNAP23 IK TWNK KRI1
RPN1 RPS17 POLR1E NOP10 GAPDH RBM39 RAD17 EMC1 TIMM44 CTNNBL1 RPL17 HARS1 TTK FDXR CKAP5 SF3A3 SRFBP1 RPL32 MRPL41 DCTN2 RPL3 ZCRB1 NDUFA8 COPE PTPMT1
TUBGCP4 RMP64 UBR4 NDOR1 CACTIN SHQ1 NUP205 NOB1 PAK1IP1 RANGAP1 PSMC6 NSA2 ATP5F1D UBA2 TBCA NOC4L GFM1 PPA1 PTK2 ZNF830 KAT8 GMPS MRPL15 NSF POLR3D
HNRNPH1 PES1 DNAAF10 DDX47 PELO NPLOC4 COPS3 MED4 EMC3 SEC61A1 LRPPRC TICRR EIF5A EIF4A3 PSMG3 CDK6 MRPS16 BYSL SNU13 PCID2 HSPA5 PRPF3 CINP RBBP6 MCM4
RFC5 SARS2 SCFD1 TUBA1C DNAJC9 KTI12 PSMD1 GINS4 AHCY RCL1 ABCE1 NDUFB10 PPP2CA PSMB6 GTF2H1 PIK3C3 PRKRA WDR55 ANAPC5 SRP72 AK6 UROD DR1 MFAP1 DDOST
DAP3 NUP98 TINF2 SNRNP70 WDR1 NOL12 KCTD10 EEF1G EXOSC4 KRR1 CMPK1 MED6 POLR3E RPL18A LSG1 RTCB MRTO4 RPP40 URM1 RRN3 SRSF1 SRRM1 SNRNP27 TFB2M MCM6
INTS5 OIP5 SDHB USP36 HIRA WBP11 NRDE2 YEATS4 HNRNPM PFN1 MRPS14 RBM48 TAF8 TTI1 UBE2I EIF3I RPS14 MED17 NMD3 PKM TIMM23 CHCHD1 NOC3L PSMD11 CDC73
KANSL3 NOP14 PAF1 TEDC1 MRPS24 MRM2 HMGCS1 EXOSC2 CCT8 CYC1 VPS28 GBF1 SMG6 ISY1 TUBGCP3 RIOK2 NDUFAB1 DDX23 XRCC3 TBL3 ALG14 NELFA MSTO1 MRPS12 NRF1
U2SURP NCAPG2 ATP5F1B MRPL45 ISCA2 CCNA2 AP2S1 EPRS1 PSMC2 TPX2 RPA3 MED22 SART3 STIL TAF7 SKIC8 RPAP2 MRPL9 NCAPH2 TSG101 URI1 CIAPIN1 IPO11 ACTR8 MRPL28
TMED7 VARS1 GNB1L DSN1 HYPK FNBP4 TEX10 TRPM7 NUTF2 SNF8 COX5B KRABD5 NUS1 SNRPC GEMIN6 CMTR1 PSMB7 PARS2 NOP2 ZNF574 ATP6V1D SDHD VARS2 NDUFB6 INCENP
MRPS27 UQCRFS1 RRP7A EP400 TFAM PRPF40A E4F1 COX7C TMA16 HYOU1 RPS8 EIF3B EIF4G2 THOC1 DPH3 RBM8A CTU2 MRPL20 MRPL32 PXN TIMM17A UBE2N COX17 RPS25 AHCTF1
USP5 RBBP4 SEPSECS ITGAV MRPL16 GNL2 PTPA RPL34 BOP1 POLR1H RRS1 EBNA1BP2 GRB2 INTS4 TAF2 DDX59 NXF1 MAT2A LSM6 PDAP1 NDUFS8 SARNP EMC4 BANP GPS1
AQR EMC7 PDE12 COASY SUGP1 PGD WDR24 RAD51 XRCC5 CPSF2 CEP192 RPS18 RPS3A MRPL34 SMNDC1 INTS1 CHMP4B TRAPPC5 PPAN DHFR RBM42 UBAP1 HINFP NUP160 POLD2
SON RPS28 ACTR10 RPL38 DUT ZNF492 NAPA NHLRC2 PRORP NUP107 SRCAP HAUS4 NUBP1 MRPL23 RPS12 RBM17 ARFRP1 GRWD1 LARS1 SYF2 UQCRC2 IMPDH2 729574 UBA3 MRPS5
MPHOSPH10 POLG PCF11 POLRMT RPP14 ATP5F1E MRPL55 COX5A USP8 GEMIN4 RPP30 EXOSC5 MRPS10 TERF2 CUL3 EIF2B4 AQP7 CNIH4 EEF1A1 ZBTB35 SLC25A3 BANF1 MRPL13 VPS13D COQ4
TELO2 CUL1 CYCS DDX18 RFT1 BCS1L CHMP3 SIN3A HAMP SGO1 PRPF4 VIRMA PABPC1 ATP5PB BRF1 INTS14 PSMD12 SNRPD3 NLE1 RPL31 MRPS34 COPZ1 CPSF3 NDUFA11 RPL36
GTF2F2 PET117 TRMT5 FAM86B1 POLR2F RPL6 LCMT1 CHCHD4 COA3 METTL14 HJURP FASTKD5 NDUFS1 HSPD1 GTF3C4 IPPK CTDP1 UTP3 CHCHD2 PHB2 MCM3AP STX18 DCTN3 GFER EIF3H
TRAPPC4 SNUPN C1QBP RGPD6 PDCD6IP NAA25 RBM28 TUBA1B HEATR1 HAUS3 RBM19 BRAT1 AP2M1 RBBP8 MRPL35 CUL2 DARS1 NDUFS2 NAA20 NUP62 PPP1R10 PLA2G10 MRPS26 COPS2 EXOSC7
SART1 ATR SLC25A26 SRSF10 TRAPPC11 THOC3 NUP88 NDUFA6 RPL23A ESS2 METTL3 TOPBP1 TRAPPC8 NUBP2 THOC6 GTF2A1 FARSA SKA3 SAP18 SSBP1 YPEL5 PPP1R11 RPL13 LIMS1 XRN1
INTS10 NDUFB7 WNK1 PLK4 BCAR1 MCM3 MRPL27 TBCC H2BC6 TSEN54 JAZF1 NFYB RPL35 ACTR2 SDHC COQ7 DDX24 TIPIN H2BC11 NCAPH STX5 MRPS22 ELOB HMBS MFN2
ATP6V1C1 LSM4 KCMF1 RPLP1 RCC1L MRPS2 AGAP6 NDUFB9 VMA12 CPSF6 TTC1 AARS2 KAT5 NDC1 COA6 TUBE1 CCDC86 TPI1 VPS18 TBC1D3B CCAR1 HEMK2 AFG2A RPN2 COG3
PEX11B NDUFB4 PPIL2 EIF3F MRPL14 GNL3 TRIT1 MLST8 ATP5MF GLE1 H3C13 HAUS8 PPA2 RPS2 SNIP1 RIOK1 CRKL UBE2L3 GLRX5 RPF2 NOL8 CTPS1 ZBTB17 METTL17 PLRG1
ITGB5 VRK1 GGNBP2 COX4I1 EXOC4 LTV1 RPIA NSUN4 RARS2 THOC5 COX19 RRP1 ZNHIT3 RBMXL1 PSMB1 ATP6V1H GMPPB POLR3C COX6C MRPL17 ANKRD20A2P NUP214 NOC2L LENG8 KIN
UPF2 BRCA2 DDX51 THAP11 EEFSEC BORA PPIL4 EWSR1 PSMD2 FAM32A PPIH RPL26 RTTN CS CDAN1 BAP1 MRPL54 ZNF217 POLG2 FMC1-LUC7L2 CHD4 NDUFB3 ACO2 CPOX TYMS
DDX21 MIPEP C9orf78 MRPL1 NFYC GOSR2 TMED2 MTG1 SPDL1 SAMM50 TIMM9 EFL1 ADRM1 NDUFA5 GPX4 POTEG ST20-MTHFS NELFCD RPS23 NOP53 LSM5 SRP68 MRPS31 SLC7A5 CENPT
PSTK MRPS18B OR4F4 C1QTNF4 STRAP MCL1 CRLS1 ANLN GINS3 PFDN1 NOTCH2NLA VPS41 DOHH RTF2 EIF6 BUB1 PPP1R7 EIF4E HNRNPL SFSWAP RPF1 PRRC2A BRIX1 DIS3 EIF2B5
KANSL1 TFIP11 TSFM MED18 OGDH VPS33A SRRM2 ORC1 RPS15 WDR70 DYNLL1 CDK11A BRD2 MRPL44 RPUSD4 RMI1 PGAM1 DHX9 NDUFC2 CCT6A ABCF1 MRPL37 PPP6C RPS5 GLS
DDX27 MRPS9 ZNF253 PMVK SETD1A ATP5F1C MEPCE NUP35 MRPS7 KANSL2 SRP9 OPA1 MRPL22 MOG RTRAF CARS2 ZNG1B CDK2 GTF2H3 CENPA MCMBP ORC5 RPUSD3 PRKRIP1 MRGBP
UTP23 USPL1 DNAJA3 ATP5PO MRPL40 GOLGA8K NRBP1 LSM11 UQCRB VMP1 NPAT KRTAP4-2 NUDC ALG1L1P NELFE EXOSC3 PHAX MRPL48 SPCS3 RFK TSEN2 ORC4 PDPK1 GTF3C1 NOM1
PSMC1 RHOA RPL15 ATF4 UQCRH PPRC1 TMSB10 MRE11 DDX28 INTS15 POLR1F HSCB RPS19BP1 RPAP3 GTPBP10 MRPS25 DDX11 SERBP1 INTS7 EIF2AK1 URB2 PYROXD1 H2AC20 FOXRED1 MED20
UQCR10 ZFC3H1 FIS1 ELP2 GRSF1 PSMC4 MRPL47 SF3B6 EXOSC1 FAM25G RAD51D SNAPC4 TGS1 POLR2H IPO9 MRPL19 HAX1 MAD2L1 WDR33 CEBPZ CWF19L2 MRPL3 RUMY2 PTPN11 NOLC1
SEC16A UBE2H TXNL4B QRSL1 TOMM20 MAU2 SPCS2 SLC30A9 PWP1 TPT1 CHCHD3 CFL1 IFITM2 CIT DCTN4 STAMBP DARS2 THG1L ING3 UTP11 SKP1 HNRNPU KRTAP5-7 RIC1 MTERF4
CCDC174 TRUB2 RPTOR RPS27 TRMT10C UTP18 EDC4 TUBB8 NDUFB8 ZC3H18 SMARCA4 NDUFS3 CCNK GAK NUDT4 ANKRD49 PNPLA8 FIP1L1 SMG5 WDR26 ATRIP DMAC1 KDSR DHX36 NDUFAF1
EIF4G1 GTF3C6 FXN EEF2KMT DHODH CCT5 ZNF676 ALAD NUP54 SUMO2 ACACA ACLY TPRKB MRPL46 SSBP3 USP37 IPO13 EXOC5 HTRA2 SETDB1 WARS2 FAF2 ELAC2 ANAPC10 TIMCC
LCE1C PDGFRA YJU2B TEDC2 PDE4DIP CFAP20 GCSH USE1 ZNF687 CFLAR MRPL2 ARGLU1 ERAL1 NFRKB EEF1B2 SMARCE1 SPRTN GGTLC2 H2BC13 GET3 CLPB VPS72 TBCE NUBPL BCLAF1
PTCD1 MED7 GJA3 TSEN34 LRRC37A3 NDUFS7 SCNM1 RNPS1 TTF2 API5 SNRPA NDUFA10 ACIN1 RNASEH2C NCKAP1 RARS1 KIF2C RBX1 CCT7 EXOC1 NAA35 VPS51 SUCO TOP1 DLD
VPS35 FLII TICAM2 BUD13 PPIA TUBD1 RBAK-RBAKDN COX6B1 ACTR5 CDC40 CCNL1 MAPKAP1 PDCD7 CRIPTO WDR25 RNASEH2A CCP110 NDUFB2 KDM8 PFDN5 TAF1D NDUFA2 INO80 GET1 ADAR
PSMD8 NHP2 FNTA ELMO2 PAXIP1 RRP15 NDUFAF3 GTF3C5 MRPL30 ANAPC13 ISG20L2 TMX2 RPS21 WTAP LIG3 RPL41 COQ2 WWTR1 MINDY1 SCO1 PREB TSPYL5 RAD51C ICE2 DNTTIP2
NDUFAF7 GEMIN7 INTS8 CDC42 PRDM10 NOL11 SRP19 TACC3 TIMM29 SMARCA5 TADA1 GMNN PRDX1 GFM2 MCAT EIF4B AURKAIP1 ATL2 CHTF8 NUCLEOLIN HGS CAMLG MED19 ZNF335 UQCRC1
ZNF207 BRD8 POP1 RNF4 CENPH COX15 MST1 SDAD1 LIPT1 MRM3 ZC3H8 NPIPA1 HSPE1-MOB4 CNOT9 MIS12 RAC1 INS TGIF1 TAF6L TKT ARHGAP11A KNL1 SEM1 MYBBP1A BTAF1
HMGN2 CCNC MRPL50 DDX20 ZNF559 IFITM3 COQ6 BCAS2 UBR5 DNAJC8 RPL36AL FEN1 GPHRA DNMT1 ZNHIT6 NUP153 SGF29 XPO5 TUBGCP6 KIF14 FDPS MRPL36 ADAT2 SMN2 MRPL51
PYM1 KDM2A PIK3R4 PAICS DCPS MTRFR SOD2 CACNB3 DDX5 COG2 ARMC5 PPP2R2A COX10 SLC25A22 SRRT KATNB1 PPARGC1B LINC03124 FECH RFC4 POU5F1B VPS45 SPATA31A6 COX11 TRAIP
TRMT6 TRNAU1AP SAP130 PNKP POGZ MED9 VHL RPS7 PGM3 NDUFV2 FH METTL1 VEZT YME1L1 EXOSC9 ZNF407 MED28 TOR2A TP53RK RANBP3 MIOS NBPF3 RANBP2 RNF20 YAE1
NCAPD2 DRAP1 EIF2S2 MAEA CNOT11 MRPS35 NARS2 ADSS2 FTSJ3 BARD1 USP7 ZNF816-ZNF321P IBA57 COX6A1 CPAP PPIE CHTOP SLC35B1 AATF GSTT2B NF2 ARPC2 SLC7A1 DHX30 ERCC3
OSTC DNLZ YBX1 SLC3A2 DDX39B HSF1 HEATR3 H2BC4 UGP2 EFTUD2 TRA2B TWF1 ZC3HC1 ARHGAP11B ATP5F1A CEP85 FRG2 TXN2 NSMCE3 TAPT1 MED29 COQ5 UMPS COA5 MIB1
PPY RPL28 DCTN1 ZSCAN20 CAD PNO1 DAZAP1 CENPP ATP6V0D1 ARPC4 ZFP69B MT2A TBL1XR1 COXFA4 RNF115 YTHDC1 MRPL24 C19orf53 COG4 PAGR1 TFB1M HMGCR MRPS18C PIK3CA EPN3
ATXN7L3 TFDP1 SRF UBIAD1 ZNG1C MTRF1L CFDP1 GOLGA6L1 C6orf136 YY1 SLC39A5 ZNF254 THAP12 SRPRA NSL1 NPEPPS CLSPN LSM12 AKIRIN2 NR2C2AP SETD2 ECSIT RPSA OTOP1 TADA2A
INO80B LIN52 DPY19L2 SGPP1 RNF40 SUDS3 GALP PPAT TAF1A POLR1G METAP2 PDCL NDUFV1 NDUFAF5 NDUFA9 WSCD2 CENPE ZRANB2 LLPH RTF1 ATP5MG LTB4R2 RPL13A BDP1 LSM10
NPIPA5 MRPS18A MTRNR2L8 YEATS2 DPF2 CCND1 RNF8 ELP4 AGAP5 ORC3 DICER1 ZCCHC9 PSME1 SPDYE1 CCNB1 MTX2 ARF1 XRCC2 ENO1 NGRN MSL1 EIF1 NAF1 CHD1 ZWINT
TERF1 RMND1 PPP1CB RPL29 MKRN1 RSRC2 RPP38 CEP131 CEP135 TAF1B GTF3C2 PSMG2 UBC ANKRD36 OR7A10 TIMM22 EXOC8 DDX6 EAF1 DLG1 DDX52 WDR46 EPOP BRD4 LIAS
TRMT61A MEAF6 USP39 SLC25A19 TAF3 TUSC3 OR1D2 DNAAF5 DIDO1 ARGFX UAP1 FCGR1BP SUGT1 POP7 EIF3L CSDE1 TAF12 FBXO5 SUPT4H1 INTS13 FDX2 MCRS1 TAF4 FDX1 SDHAF2
MRPS28 PPHLN1 AAAS CREBBP DDX1 IDH3A HJV GOLGA6A CADM4 LARP1 PALB2 MRPL58 CCDC59 PC UNC45A DOLPP1 PSMD9 GAR1 TMED10 SP3 CNN2 ARPC3 PYURF GABPA SMG7
CFD SPDYE2 EIF4EBP1 TTC4 SP1 SEC61G LEMD2 SEC61B VPS16 ARID3A HEXIM1 NSRP1 UTP6 UROS SURF6 MAPRE1 ATP5PF SERF2 SDC1 EXOC3 BTF3 PET100 TRAF2 PTBP1 GATB
CDCA3 DELE1 PRODH ZNF468 FASTKD4 SPTSSA SLC25A20 SLC4A5 SOX10 RIF1 MYCBP DDX19B REV3L UQCRQ ATP13A1 PPAN-P2RY11 NDUFAF8 RGP1 GTF2H2C EMC6 KIFBP PARL DDX19A MT1H PNN
MZT1 NDUFC1 LRRC37B BTF3L4 CDK12 SHMT2 CENPC EMC2 SMC6 SCO2 ARMC6 TIMM13 PPP1R14B MAPK14 ANAPC15 SPTLC1 H2BC14 H2BC15 DDX46 RTEL1 ALYREF SP2 SLC25A46 OR1J1 CYS1
MED25 FOXD4L6 ELOF1 RHEB MTRNR2L1 ARRB1 HNRNPF DNAJC13 CPAMD8 GOLGA6D AAMP NDE1 MRPS33 ATIC RINT1 STAT5A RICTOR GTF3C3 PDK2 PPIL1 RPL7L1 FUBP1 C11orf68 CDH5 GPR61
TTF1 NOA1 IMMP2L NCOA4 ELAVL1 XPOT MED1 BBLN REXO2 KRTAP9-4 SEPTIN2 PHF23 RANBP10 KMT2B SET NPM1 TBP MARCHF5 CBX1 HUS1 HMGA1 HAUS2 STX4 ZFP90 DDN
TADA3 CORO7-PAM16 GATC GOLGA6L6 NGDN KLC2 CCL16 CDK4 UBA52 ATP23 BNIP1 MYO1H DPH6 NSMCE1 NBPF11 KMT5A ALX3 PRAMEF6 MED24 SRPRB OR5K2 TNS3 PCED1B NOS1AP SNRNP48
NOMO3 ATP5PD MED21 PCNP MED15 NOPCHAP1 WDR83 SLC7A8 CWC25 CEP68 CSNK1A1 KPNA6 CYP4F11 MIMS1 CMKLR1 TNNT2 POLDIP3 RBM5 C3orf38 DDTL DOLK COG8 C17orf58 PPIAL4D CLK2
COX18 KRT10 ZNF442 TUBA1A NDUFA13 UBXN4 DLST OR4N4 TM7SF2 DHX16 OR6F1 PCNT TEFM NPM3 ATMIN ELOC SPATA31A7 LIN54 NASP SDHA CDS2 NBAS ENSA CTSK DPY30
LTBP3 TEAD4 NDUFB5 MRPS17 PRPF39 HECTD2 BPTF H2AC12 GJA5 PDCD6 ETFB STON1-GTF2A1L ZNF317 RBM15 CPNE7 TMEM242 SLC25A10 OLFML3 BHMT2 ABHD11 TMT1A SREK1 ERVW-1 B3GNT4 SELENBP1
NFU1 PRUNE1 NUMA1 ACOT12 SLC31A1 NUP155 MMAB AHCYL1 ZBTB7A GATA3 OR2T3 TRIM49C PLEKHN1 GADD45GIP1 NUDT17 USP10 TROAP SSB C19orf25 INTS12 CD101 TGFB1I1 MZT2A UBE2C HNRNPA1L2
CARM1 MEX3A ITPK1 H2AC4 EED MIX23 AMD1 CRK KHSRP KIF20A EDAR WDR83OS LCE1E BCAN KIF22 OMA1 PPP2R3C NBPF15 RBM33 MED16 GON4L PSMG1 BCCIP MRGPRG MALSU1
ZNG1E ARL4D UXS1 PDCD5 GATAD2A UTP25 SV2A HIGD2A FPGS RABL2A SNRNP40 NKAPD1 SLC1A5 PDS5A FOXL2 SYT15 CBLN1 CEP152 PPP1CA MRPL11 CLUH GEMIN2 RBSN NFKBIE DDI2
OR4K1 CERS2 ZFP36L1 HSP90AB1 ADAMTSL4 DHX38 WBP1L TNFRSF8 LIN9 PGPEP1 KXD1
